CRCGN014_HEPG2_3H:F01
Homo sapiens, Harmonizome dataset Carcinogenome Chemical Perturbation Carcinogenicity Signatures

di(2-ethylhexyl)phthalate 40.0 um perturbation at 3 h in HEPG2 (Carcinogenome)

Set type: small molecule perturbation
Association: gene-small molecule perturbation associations by differential expression of gene following small molecule perturbation
Measurement: gene expression by L1000 assay

Increased expression (28):
- ADGRE5 (adhesion G protein-coupled receptor E5)
- CBR3 (carbonyl reductase 3)
- TIAM1 (TIAM Rac1 associated GEF 1)
- C2CD2 (C2 calcium dependent domain containing 2)
- CIAO3 (cytosolic iron-sulfur assembly component 3)
- RRS1 (regulator of ribosome synthesis 1)
- ANO1 (anoctamin 1)
- P4HTM (prolyl 4-hydroxylase, transmembrane)
- GSTZ1 (glutathione S-transferase zeta 1)
- MLLT11 (MLLT11 transcription factor 7 cofactor)
- CYCS (cytochrome c, somatic)
- CXCL2 (C-X-C motif chemokine ligand 2)
- EPHB2 (EPH receptor B2)
- INPP4B (inositol polyphosphate-4-phosphatase type II B)
- TREM1 (triggering receptor expressed on myeloid cells 1)
- KIF14 (kinesin family member 14)
- RPP38 (ribonuclease P/MRP subunit p38)
- PCDHB11 (protocadherin beta 11)
- ADO (2-aminoethanethiol dioxygenase)
- SSBP2 (single stranded DNA binding protein 2)
- GPER1 (G protein-coupled estrogen receptor 1)
- GNAI2 (G protein subunit alpha i2)
- PPBP (pro-platelet basic protein)
- ETS1 (ETS proto-oncogene 1, transcription factor)
- KIF20A (kinesin family member 20A)
- NUP133 (nucleoporin 133)
- ATP4A (ATPase H+/K+ transporting subunit alpha)
- MIS18A (MIS18 kinetochore protein A)

Decreased expression (30):
PCNA, ZNF586, HMGCS1, CASP7, TUBB6, DSG2, LDHD, TRIB3, OXA1L, DCK, ST6GALNAC2, NGRN, SNX11, TLCD3A, HSPB1, TMEM267, TCTN1, PKIG, ALDH1A1, CTNND1, HSD17B11, ATG14, EGF, MYO18A, PRAF2,
CPT1B, FAIM, EHHADH, TRIP4, LONP2
